Organism: Homo sapiens
Source: DSigDB
Evidence: expression signature from Connectivity Map microarrays

Down in HL60 cells (3):
MCL1 GNA13 LPIN1

Up in PC3 cells (1):
LINC00273

Compound: myosmine
